# BRD-K45589340

Organism: Homo sapiens
Source: Harmonizome dataset LINCS L1000 CMAP Chemical Perturbation Consensus Signatures
Set type: small molecule perturbation
Association: gene-small molecule associations by differential expression of gene following small molecule perturbation
Measurement: gene expression by L1000 assay

Increased expression (184):
PYCARD, ABCC6, RAI14, RBMS2, RCL1, H1-4, FAM234B, CYP27A1, CSF3R, NAALADL1, PUM3, H3C1, FOXC2, MDM4, BCS1L, SYTL2, HS3ST2, DPM2, EPB41, HTRA1, NUFIP1, LINC00474, LRRC37A4P, CALML5, C1orf21,
DGUOK, H1-5, MCHR1, PLIN2, PXMP4, OXLD1, ROCK2, CYTL1, KLRG1, KCNJ1, DERA, KIR3DL3, PLSCR3, KCNE1, ISG20, SLC2A10, CYP2J2, NLRP1, DCHS2, JHY, GIP, SCN8A, CCDC82, SLC22A11, GNB1L,
RFNG, KRT1, NEK3, KRT76, SMAGP, SLCO2A1, STC1, SEC14L2, ADAM8, FABP5, GSAP, LRP2, SCRN1, HMGA2, PIGL, MIPEP, SLC27A2, CAMK1G, HYI, NFX1, IFT88, EMP3, ARL4C, CD9, HK1,
SULT1B1, TNFRSF25, RANBP1, MYO3A, MAGIX, EFEMP2, CD96, NOP16, AXL, GOT2, PI15, HRH3, LORICRIN, GPR12, B3GALT5, GUCY1A1, WNT1, RAB38, CRYL1, ALPK3, SLC14A2, ABL1, SUGCT, EEF2KMT, COA3,
CCDC86, POLR1E, SLC22A4, TWNK, GFI1B, RGS12, CCNK, WDR74, GSTT2, PTPRK, DUS1L, NAA80, HMBS, DCT, PDX1, EIF5A, TNFSF11, EIF2B3, TRIM14, KRT31, TXLNG, CRYBA1, NIT2, NOL6, DENND1A,
SSX2IP, FLT3LG, WDR73, DIDO1, CHRM2, KL, ANXA1, ASMTL, SLC2A9, MCRS1, NTHL1, CST7, ACSS3, SLC22A2, MPV17, NHP2, ZFP2, NDUFAF3, AKAP12, MOK, ARHGEF10, LOXL2, TRMT2A, HAAO, P2RY4,
PDE11A, CLPP, GPR3, CD37, INPP4B, AFF3, GRID2, P2RX5, TGFB1I1, KIAA1549L, YWHAH-AS1, COQ6, RBFA, SMU1, CPA3, CHRNA9, AZGP1P1, GPR50, KRT37, WNT5B, POSTN, TFPI2, ST3GAL5, CTSC, MFAP2,
TP53TG1, RAB15, KIR2DL4, TCTN3, CLEC5A, MCAT, ANAPC1, TNPO1, DIPK2B

Decreased expression (191):
ZNF768, KCTD7, PDIA3, MEF2D, KAT6A, SYNE2, CMTM6, ERP29, PTPN2, ARL4D, THOC1, PNMA1, GABARAPL1, LAT2, MTMR4, CLASRP, FUS, GMNN, TRPM4, ENPP2, APOL2, BBC3, MAVS, VEZF1, ACBD3,
EML2, NCAPG2, ZDHHC3, RAD9A, STUM, PSAT1, UFL1, FAM32A, RRAGC, NXF3, LMNB1, SH3YL1, EIF4A2, SNAPC1, ZNF443, ZDHHC7, VCPKMT, CSPG5, SERINC1, MEX3C, PRPF38B, USP33, ACAD10, PDGFRA, BICD1,
LAPTM4A, RAB2A, FOXO4, FAM3C, VAPA, GARS1, ZNF212, MCCC1, MUC6, IHH, PEG3, HNMT, STIP1, RAB5A, B4GALT4, TMED5, CDKN2D, YTHDC1, DKKL1, IQCC, COIL, GUSB, GDAP2, WDR47, SHOC2,
ZNF646, DLST, IDH1, DSC2, STMN1, NRDC, ARID4A, FZD5, PRRC1, SLC25A4, NRBF2, BRD1, CPNE3, ELAVL3, KDM2A, HLX, KIF3A, SUCO, GCDH, NDC80, FIP1L1, CMTR1, C14orf132, TOP2B, EDIL3,
SUMO1, HSPA4L, STK38, ABCF3, MSL3, AFG2B, MYL10, USP32P2, CNOT8, RETREG3, TAF15, ERCC5, TCN1, KLK11, IL1RAP, MOAP1, NASP, HMGB2, TRIM26, UPK3B, DAG1, CLIP2, ARL4A, NDUFV1, RDH11,
PID1, THAP9-AS1, CHTOP, UBN1, PSMG2, BAG3, RBM4, ACP2, OAZ2, TOP2A, H2BC12, ABI1, ASRGL1, IPCEF1, AHI1, TOB1, PPP1CC, MMUT, KDM4A, KLHL27, MSH6, NRTN, YES1, ZNF419, TMED2,
RSRP1, SEC24D, OSBP, SDHAP1, DMTF1, TP53TG5, HP, PLA2G2A, CELF3, VPS8, ATF7IP2, MTHFD2, CTR9, RALBP1, UTP3, DDAH2, TAF11, NSD3, LUC7L2, ZNF813, GCC1, FXR2, ARL8B, MAP1LC3C, ZNF451,
CASP3, USP1, IFRD1, ZNF205, CDIPT, SOX4, GAB2, TCAF1, HIF1A, NSG2, CCNG2, UBE2D1, RTN1, EMD, AP1G1, C7
